Organism: Mus musculus (genes given as human orthologs)
Source: ChEA3 benchmark signatures
Content: genes that go down after a single transcription factor is knocked out, knocked down or overexpressed (GEO study)

Genes (389):
ABCB4, ABHD14B, ABHD3, ABRACL, ACBD6, ACKR1, ACSL3, ADCY2, ADRB1, AGO1, AJUBA, AMFR, AMPD2, AMY1A, ANK1, ANP32B, ANTXR2, APEX1, APLP1, APPL2, ARHGAP33, ARHGDIB, ARL8B, ARMC10, ARMCX1,
ARPC3, ARR3, AS3MT, ATP6AP1, ATP6V0D1, ATP6V1C1, B3GLCT, B3GNT2, BACH2, BCAP29, BCAT1, BEND5, BHLHE22, BMP15, BNIP3L, BRD7, BUD31, C1QBP, CABP1, CABP5, CACNA1H, CACYBP, CADM3, CALM1, CALU,
CAMK2B, CAMK2N2, CASP2, CASP7, CCDC136, CCKBR, CCNE2, CCT5, CCT7, CDC25B, CDH11, CDK1, CEP170B, CHIC2, CHKB, CLCA3P, CLDN12, CLIC4, CLK2, CLPB, CLTRN, CNGB3, CNTLN, COL4A5, COMMD10,
COPZ1, CRELD2, CRMP1, CROT, CRP, CRYBG3, CTDP1, CUEDC1, DANCR, DBP, DDB2, DDX20, DDX3Y, DENND4C, DMAC2L, DNAJA1, DOCK11, DONSON, ECE1, EGFLAM, EHD4, EID1, EID2, EIF1, ELOVL2,
ELOVL5, EMC10, EMC2, EMC3, EML4, EPHA10, EPHA8, EPHX2, ERICH6, ERMAP, FABP7, FAM114A2, FAM89A, FARP2, FBXO25, FCHSD1, FITM2, FKBP9, FMN1, FMNL2, FNTA, FPGT, FRAS1, FRMD3, GABARAP,
GABARAPL1, GABRB3, GABRG2, GALNT13, GAS2, GCKR, GDPD3, GEM, GINS1, GNAT2, GNB3, GNGT2, GPAT3, GPATCH1, GPR155, GSK3A, GUCA1A, GUK1, GULOP, GZF1, H19, HARBI1, HARS2, HCFC2, HOMER1,
HOPX, HSP90B1, HSPA1A, HSPA1B, HSPA5, HSPB6, HTRA1, HUNK, IDI1, IGSF3, IL18, INSM2, ITPRID2, KCND3, KCNE2, KCNH8, KCNMB2, KCTD15, KDM1B, KDM2B, KLHL4, KPNA4, L3HYPDH, LARS1, LIG1,
LRP11, LRP4, LRRC75B, LRRN3, LYSMD1, LZTS2, MACROH2A2, MALSU1, MAP6, MAP7D1, MB21D2, MCTS1, MEGF9, MEIS2, METTL9, MGAT4B, MORC4, MOXD1, MRPS23, MRPS35, MRPS6, MSH6, MTNR1A, MTPN, MTUS1,
MYLK, MYO1H, MZB1, NCOA6, NDUFAF4, NDUFS2, NEGR1, NHLH2, NOTCH2, NRCAM, NUDT11, OLFM1, OPN1MW, OPN1SW, ORMDL1, OSER1, OSGEP, OTOP3, OTUD7A, P3H3, P4HB, PALS2, PANK4, PAQR3, PARD6B,
PCBD1, PCDH15, PCDHA2, PDE6C, PDE6D, PDE6H, PDGFA, PDHA1, PDZD8, PGAM5, PGAP4, PGD, PIGP, PIK3C3, PIK3R1, PIK3R3, PIP4P1, PLCXD2, PLEC, PLPP5, PNP, PNPLA3, POLR2B, POLR3GL, POMP,
PPFIA2, PPIC, PPIP5K1, PPM1E, PPP1CA, PPP1R17, PRADC1, PRDX2, PRICKLE2, PRPF8, PSAP, PSMA7, PSMB7, PSMD8, PTGR3, PTPRG, PYGM, PYURF, RAB33B, RAB40C, RABGGTB, RAD51, RALYL, RARS1, REEP4,
RERG, RFESD, RGL2, RGL3, RGS7, RHOQ, RIIAD1, RIPPLY3, RND2, RND3, ROBO2, RPRM, RSPO2, RTN1, SAR1B, SCARB1, SCG3, SCRIB, SCRN1, SDF2, SELENOS, SEPTIN4, SERPINE2, SFR1, SH3GL2,
SKI, SLC15A2, SLC17A7, SLC18B1, SLC1A7, SLC24A2, SLC25A33, SLC31A1, SLC35B1, SLC49A4, SLC4A10, SLITRK6, SMAD7, SMIM13, SMPDL3A, SMUG1, SNRK, SOCS5, SOS2, SOWAHC, SPCS3, SPHKAP, SPRED1, SPRTN, SPTSSA,
SSR2, STK24, STRADB, STRIP2, STRN4, SUMF1, SV2B, SVIP, SWI5, SWSAP1, TAFA3, TAFA5, TAX1BP3, TCTA, TEX26, THAP11, THSD7A, TM7SF2, TMEFF1, TMEM106C, TMEM158, TMEM178A, TMEM18, TMEM230, TMEM26,
TMEM39B, TMEM70, TMSB10, TMX2, TNFSF13, TNFSF9, TRAM1L1, TRAPPC2, TRHDE, TRIAP1, TRIM39, TRIM9, TSR1, TTC27, TUFT1, TUSC1, TXNDC12, UBE2E1, UBQLN4, UNC80, USO1, USP10, USP46, USP54, VAMP4,
VCP, VEZF1, VPS37B, WDR31, WSCD2, WWC1, XBP1, XPC, ZDHHC16, ZFP41, ZMYM1, ZMYM6, ZNF483, ZNHIT6

Experiment: NR2E3 OE MOUSE GSE5338 CREEDSID GENE 2384 DOWN
